Organism: Mus musculus
Source: Enrichr library RNAseq Automatic GEO Signatures Mouse
Set type: genes differentially expressed between conditions of a GEO RNA-seq study

Up-regulated or higher (250):
6820431F20Rik, A630001G21Rik, AA413626, AC168977.2, Adamts2, Adnp, Aff4, Ahcy, Alox8, Alyreffm1, Angpt2, Ankle1, Ano4, Apoc4, Arglu1, Arhgap42, Arhgef40, Arid5b, Armc2, Armc9, Aspa, Atp1a3, Atp2b2, Atp5l-ps2, Avil,
Bach2, Baz2b, BC026585, Brd8dc, C920009B18Rik, Ca10, Camk2n1, Camsap3, Ccdc30, Ccdc38, Ccdc63, Ccl25, Ccnl1, Ccnt2, Cd69, Cfap300, Chek2, Clca3a1, Clk4, Col27a1, Cp, Crb1-ps, Csmd3, Csrnp3, Ctf2,
Ahrr, Cyp2j13, Cyyr1, Dcbld2, Dennd5b, Dlgap1, Dlx1, Dlx6, Dnai7, Dop1a, Dpp6, Egfr, Eif2ak4, Ep300, Epb42, Fam3d, Fbxo33, Fgd5, Fosb, Fzd4, Galnt11, Gcfc2, GM10172, Gm11805, Gm11969,
Gm12322, Gm12463, Gm12543, Gm12734, Gm12902, Gm12941, Gm13171, Gm13510, Gm13511, Gm13543, Gm13570, Gm13827, Gm15154, Gm15185, Gm15765, Gm15780, Gm15824, Gm15897, Gm15950, Gm16305, Gm16523, Gm16531, Gm17195, Gm17509, Gm17546,
Gm18829, Gm20696, Gm2316, Gm26528, Gm27014, Gm29383, Gm29609, Gm29666, Gm3755, Gm44917, Gm45186, Gm5842, Gm6264, Gm6793, Gm7118, Gm7496, Gm7805, Gm7882, Gm8458, Gm9762, Gm9964, Gpnmb, Gpr137c, Grik5, Gstp-ps,
H60b, H60c, Hapln1, Hddc3, Hmgb1-ps8, Hps5, Hspa1b, Htr2b, Ighj1, Ighv1-62-2, Il18bp, Insyn2b, Ints6l, Itgb1bp2, Kcnmb1, Klrg2, Kmt2a, Kmt2c, Lgr5, Lifr, Lonrf1, Lrrc18, Lrwd1, Lypd1, Matn2,
Meis2, Mettl8, Mgll, Mrap2, Mrc1, Mtcp1, Neil3, Nfe2l3, Nkx2-9, Nmnat1, Nr6a1, Nsun4, Nupr1, Ociad2, Odf2l, Ogt, Or1ab2, Or52a24, Paqr9, Pate9, Pde1a, Phykpl, Pisd-ps2, Pla2g4c, Pld1,
Polb, Polg2, Pou1f1, Ppm1e, Ppp1r12b, Pram1, Prl8a1, Psmb11, Rbm4, Rims1, Rint1, Rnf24, Sag, RP23-9C19.1, RP24-235C16.2, Rpl31-ps6, Runx1, Ryr2, Saa4, Samd15, Scn8a, Sec24a, Sec61a2, Selenbp1, Selenoi,
Serpinc1, Setd6, Sfxn3, Sfxn4, Sh3bgr, Sh3gl2, Siglece, Slc15a2, Slc1a5, Slc25a40, Slc40a1, Slc5a3, Snap25, Ssbp1, Stard3nl, Stard9, Synj1, Syt17, Taf5, Tcaf1, Tex13b, Timm8a2, Tmem72, Tnnc1, Tnrc6c,
Tppp, Tra2a, Trim2, Tspan18, Ttbk1, Ttll3, Tulp1, Uchl4, Ulbp3, Usp31, Usp40, Vasn, Vezt, Wdr97, Xkr6, Xndc1, Ydjc, Zbed6, Zfp142, Zfp37, Zgrf1, Zim1, Zkscan3, Zmym6, Zxdb

Down-regulated or lower (250):
2310009B15Rik Aarsd1 Abtb2 Acadl Actr1a Adprh Ahcyl Akt2-ps Aldh2 Amfr Ap2m1-ps Ap5b1 Apobr Arpc4 As3mt Ass1 Atp10a Atp5me Atp6v1g1 B2m B3gnt2 Bcap29 Bcl3 Capg Casp8ap2
Cby1 Cc2d1a Ccdc120 Cdc42ep4 Cdc42se2 Cdk5rap3 Cenpe Cenpf Cers6 Chst11 Ciao2b Commd4 Cops2 Cops6 Cotl1 Cpt2 Csnk1g2 Ctse Ctss Ctsz Cxcl10 Cyp39a1 Daam1 Ddias Ddt
Dek Derl3 Dll1 Dnttip2 Dtx1 Dusp6 Dynlt1b Eef1b2 Egr1 Egr2 Ehf Eif3e Eif6 Elob Emc2 Endod1 Enpp4 Esf1 Etfb Fam167a Fau Gcc2 Gemin7 Gimap4 Gimap7
Gltp Gm10076 GM10717 GM10718 GM10719 GM10800 GM10801 GM11168 GM11518 Gm14117 Gm14681 GM15662 GM17535 Gm20939 Gm28036 GM42742 Gm5617 Gm5641 Gm6136 Gm7809 Gm8797 Gm9104 Gm9299 Gm9843 Gm9892
Got1 Gpr55 Gtf3c5 H1f3 H2-D1 Hmgn5 Hps6 Hsp90b1 Icmt Ifi209 Ifi27 Ighg2b Ighg2c Ighg3 Ighj2 Ighj4 Ighv1-14 Ighv14-2 Ighv3-2 Ighv6-6 Igkv1-135 Igkv10-96 Igkv12-44 Igkv12-46 Igkv17-121
Igkv19-93 Igkv3-2 Igkv6-15 Igkv6-32 Iglv1 Ilrun Itgb1 Kcnk5 Kif20b Lck Limd2 Lman1 Lmo2 Lrrcc1 Ltb Maged1 Mea1 Mfap1b Mpeg1 Mphosph10 Mrpl28 mt-Atp8 mt-Co2 mt-Co3 mt-Nd1
Muc16 Naa40 Ndufs6 Neurl1a Nfkb2 Nherf1 Nlrx1 Nol8 Nudt9 Ogg1 Or5b21 Osbpl3 Pacsin1 Pctp Pdgfc Pdia4 Phax Phf11b Phkg1 Phyh Pmepa1 Pnkd Ppm1f Ppp1r11 Ptms
Ptpn1 Pttg1ip Pwp2 R3hdm4 Rab11b-ps2 Rcan1 Relb Reln Rexo2 Rgs13 Rgs3 Rit1 Rnase6 Rpl11 Rpl23a-ps3 Rpl8 Rplp0 Rps10 Rps27rt Rtl6 Scamp2 Cd36 Sdhd Septin7 Sh2d1b1
Sh3bgrl Sit1 Slc12a3 Slc27a4 Slc39a1 Slc43a1 Slx1b Smc2 Smc4 Smc6 Spn Srp14 Ssb St14 St8sia4 Stag2 STRA13 Syngr2 Syngr4 Tapbp Tbc1d8b Tent5c Tesk1 Tmbim6 Tmed4
Tmed9 Tmem63a Tmx3 Toe1 Tor4a Tox Tox2 Trappc3 Trim32 Tspyl3 Txndc5 Ube2j1 Ubl7 Uck1 Uqcrfs1 Vamp7 Zcchc18 Zfp51 Zfp518a Zfp52 Zfp758 Zfp760 Zfp955a Zfp984 Zhx2

Gene list: Flcg1-Cre Cg1-Cre Fluorescent Sorting GSE77374 1
Study: GSE77374
